Organism: Homo sapiens
Source: Harmonizome dataset CMAP Signatures of Differentially Expressed Genes for Small Molecules
Set type: small molecule perturbation
Association: gene-small molecule associations by differential expression of gene following small molecule perturbation
Measurement: gene expression by microarray

Increased expression (98):
- LLPH (LLP homolog, long-term synaptic facilitation factor)
- CLIC2 (CLIC family member 2)
- PDGFB (platelet derived growth factor subunit B)
- GNA11 (G protein subunit alpha 11)
- EYA3 (EYA transcriptional coactivator and phosphatase 3)
- ROM1 (retinal outer segment membrane protein 1)
- MIR9-1HG (MIR9-1 host gene)
- EHD2 (EH domain containing 2)
- SYNE2 (spectrin repeat containing nuclear envelope protein 2)
- NTM (neurotrimin)
- LRP1 (LDL receptor related protein 1)
- CSHL1 (chorionic somatomammotropin hormone like 1)
- DDX4 (DEAD-box helicase 4)
- FMO1 (flavin containing dimethylaniline monoxygenase 1)
- OAS1 (2'-5'-oligoadenylate synthetase 1)
- ALPL (alkaline phosphatase, biomineralization associated)
- GAD1 (glutamate decarboxylase 1)
- FUBP1 (far upstream element binding protein 1)
- TNP2 (transition protein 2)
- ADAM28 (ADAM metallopeptidase domain 28)
- ABHD6 (abhydrolase domain containing 6, acylglycerol lipase)
- ZER1 (zyg-11 related cell cycle regulator)
- NEUROG2 (neurogenin 2)
- NEU3 (neuraminidase 3)
- GAL3ST4 (galactose-3-O-sulfotransferase 4)
- ELN (elastin)
- ZNF276 (zinc finger protein 276)
- GABARAPL1 (GABA type A receptor associated protein like 1)
- PLAAT2 (phospholipase A and acyltransferase 2)
- GRHL2 (grainyhead like transcription factor 2)
- APPBP2 (amyloid beta precursor protein binding protein 2)
- ARHGAP26 (Rho GTPase activating protein 26)
- GJA9 (gap junction protein alpha 9)
- FOXO1 (forkhead box O1)
- LOC57399
- SLCO1C1 (solute carrier organic anion transporter family member 1C1)
- KNG1 (kininogen 1)
- COPE (coat protein complex I subunit epsilon)
- HTR1B (5-hydroxytryptamine receptor 1B)
- SLC48A1 (solute carrier family 48 member 1)
- ZNF235 (zinc finger protein 235)
- PTGER3 (prostaglandin E receptor 3)
- FGFR2 (fibroblast growth factor receptor 2)
- LRRC8E (leucine rich repeat containing 8 VRAC subunit E)
- TMPRSS6 (transmembrane serine protease 6)
- DMP1 (dentin matrix acidic phosphoprotein 1)
- LCOR (ligand dependent nuclear receptor corepressor)
- NR2F2 (nuclear receptor subfamily 2 group F member 2)
- TBX5 (T-box transcription factor 5)
- MAPK8IP1 (mitogen-activated protein kinase 8 interacting protein 1)
- CUEDC1 (CUE domain containing 1)
- KAT8 (lysine acetyltransferase 8)
- CHST8 (carbohydrate sulfotransferase 8)
- HR (HR lysine demethylase and nuclear receptor corepressor)
- KCNQ3 (potassium voltage-gated channel subfamily Q member 3)
- BGN (biglycan)
- IL36RN (interleukin 36 receptor antagonist)
- MEIS3P1 (Meis homeobox 3 pseudogene 1)
- PRKACG (protein kinase cAMP-activated catalytic subunit gamma)
- BMP15 (bone morphogenetic protein 15)
- EGLN3 (egl-9 family hypoxia inducible factor 3)
- MDK (midkine)
- RNF186 (ring finger protein 186)
- ZNF287 (zinc finger protein 287)
- CD248 (CD248 molecule)
- LRCH4 (leucine rich repeats and calponin homology domain containing 4)
- DUSP4 (dual specificity phosphatase 4)
- UPK2 (uroplakin 2)
- BCL2 (BCL2 apoptosis regulator)
- MYOZ2 (myozenin 2)
- HLA-DQB1 (major histocompatibility complex, class II, DQ beta 1)
- TACR1 (tachykinin receptor 1)
- KCNMB2 (potassium calcium-activated channel subfamily M regulatory beta subunit 2)
- RERE (arginine-glutamic acid dipeptide repeats)
- C3orf52 (chromosome 3 open reading frame 52)
- PKNOX2 (PBX/knotted 1 homeobox 2)
- ANGPTL2 (angiopoietin like 2)
- COL4A3 (collagen type IV alpha 3 chain)
- CCL22 (C-C motif chemokine ligand 22)
- NRP1 (neuropilin 1)
- COL10A1 (collagen type X alpha 1 chain)
- SLCO2A1 (solute carrier organic anion transporter family member 2A1)
- AMBP (alpha-1-microglobulin/bikunin precursor)
- EYA2 (EYA transcriptional coactivator and phosphatase 2)
- GNAS (GNAS complex locus)
- ELSPBP1 (epididymal sperm binding protein 1)
- VSIG10 (V-set and immunoglobulin domain containing 10)
- RRBP1 (ribosome binding protein 1)
- ANGPT2 (angiopoietin 2)
- ABTB2 (ankyrin repeat and BTB domain containing 2)
- STX11 (syntaxin 11)
- STEAP4 (STEAP4 metalloreductase)
- SLCO1A2 (solute carrier organic anion transporter family member 1A2)
- HEMK1 (HemK methyltransferase 1, mitochondrial release factors N(5)-glutamine)
- ZZEF1 (zinc finger ZZ-type and EF-hand domain containing 1)
- WTAP (WT1 associated protein)
- MFAP3L (microfibril associated protein 3 like)
- TMOD1 (tropomodulin 1)

Decreased expression (95):
ACP3 AGPAT3 AGPAT4 ALDOAP2 AOPEP AP4M1 AP5S1 APBB1IP ARHGEF26 ARMCX4 AXIN1 C11orf68 C8A CARF CBLIF CCT6B CD300C CD79B CELP CFAP69 COQ6 DPY19L1P1 DSPP DTX2 EEF1A2
EEF1AKMT3 ETAA1 FAM50B FBXO46 FGF23 FOXD1 FOXN2 FOXRED2 FPGS GABRA2 GIPC1 GPC3 H1-3 H1-4 H1-5 H2AC11 H2BC15 H3C8 HOXB9 IBSP IL18 KANSL1L KCTD7 KDM8 KHDRBS2
LINC00597 LRRC20 MTERF4 MYO15A NT5DC3 NTSR1 PDE6B PDE6C PDPR PGGT1B PKN1 PLTP POMZP3 PRSS53 RAB17 RAB3D RGL1 RPP25 RUSC2 SALL2 SGMS1 SLC25A23 SLC35F5 SPACA9 SPR
ST8SIA5 TAGLN TANC2 TBKBP1 TGFBRAP1 TMBIM1 TMEM212 TRAPPC14 TRMT9B TRPC4AP TRPC5 TRPS1 TTLL1 TUBA3D UPB1 UPK3A WASF3 YOD1 ZBTB6 ZNF10

Gene set: esculin-3052
